# CBR1

Organism: Homo sapiens
Source: CM4AI KOLF21J CRISPRi Gene Perturbation Atlas, Harmonizome

Up-regulated genes (243):
ACKR5 ACSM5 ADAM20 ADGRA1 ADRA2B AGT AGTR1 ALLC ALOXE3 ANGPTL5 ANO3 ANO6 APOH AQP9 ARPC1B ASCL3 ATP13A5 BNC1 C11orf16 C11orf71 C15orf62 C1GALT1C1L C1QBP C1QTNF8 C4BPA
C9orf43 CARD14 CCT3 CD6 CEP20 CFAP206 CFP CHD3 CIMAP1A CLEC20A CLEC4G CLIC5 CMPK2 CNR2 COLEC10 COX8C CPHXL CRYGA CSNK2A3 CST1 CT55 CTSA CYP26B1 CYP2A6 DAP3
DBH DCAF6 DCT DNAJB13 DTX4 DUSP22 DXO ELOVL3 EMX2 ERICH4 ERICH6B ERMN FAF2 FAM177B FAM180A FAM9B FBXO4 FNDC9 FOLR1 FSTL4 FXYD4 FXYD5 GAD2 GADL1 GALNT15
GATA3 GBP6 GDF9 GJB1 GPAT2 GPX7 GREP1 GRIN3A GUCY2F H2BK1 H2BW2 HCN1 HCST HES1 HHIPL2 HLA-B HSPB9 IFITM10 IGFALS IRX1 ISLR2 ITGAD KCNJ4 KCNK9 KCTD16
KLB KLK12 LANCL3 LHX3 LMOD3 LRCH2 LRCOL1 LRRC53 LRRC74B LSMEM1 LY6G6F MAB21L4 MAEL MAGEC3 MAP3K7CL MARCHF3 MCHR2 MCPH1 MEP1A MFAP5 MGP MPP4 MROH6 MS4A18 MSRB1
MTMR12 MYCT1 MYL3 MYL4 MYLK2 MYMK MYO16 NANOGNB NAXE NCKAP5L NEU4 NGEF NOXA1 NPC1L1 NPY2R NRROS NUDT17 NUTM2F OIT3 OPN1SW OR10G3 OR2J3 OR51B5 OR6F1 PAQR9
PARN PAX7 PCDHA2 PCDHB12 PCDHGB2 PGBDF PGLYRP2 PGR PKD2L1 PLA2G4D PLEKHG7 PLPP4 PLPPR1 POTEJ POU1F1 PRB4 PRKAG3 PRRT3 PRSS38 PTTG1 RAMACL RAPGEF4 RBBP9 RNF17 RNF39
RPL10 RPL29 RPL3L RPLP1 RPS7 RRAGB RRH RTL9 SANBR SBDS SBSN SCRT1 SENP1 SERPINA11 SERPINB3 SHANK3 SIAH3 SLAMF6 SLC12A3 SLC17A6 SLC22A14 SLC25A31 SLC26A9 SLC30A2 SLC35B2
SLC39A12 SLC44A3 SLC4A9 SLC9A7 SLITRK1 SLX1A SMCO3 SMIM31 SMIM35 SOWAHA SPATA1 SPATA31H1 SPINK6 SPSB4 STING1 STOX1 STPG3 SYCP2 TAAR1 TACR2 TAF13 TAS2R1 TAS2R10 TBPL2 THAP1
TLR8 TMSB4X TNFRSF12A TOP3A TPH1 TRAF3IP3 TRIM34 TRIM63 TRPC5OS TSEN15 TSPAN32 UBQLNL UPK3BL2 VWF WDR49 ZBTB5 ZNF366 ZP1
